Gene list: MYF6
Species: Homo sapiens
Database: Harmonizome dataset CM4AI KOLF21J CRISPRi Gene Perturbation Atlas
Description: myogenic factor 6 (herculin). The protein encoded by this gene is a probable basic helix-loop-helix (bHLH) DNA binding protein involved in muscle differentiation. The encoded protein likely acts as a heterodimer with another bHLH protein. Defects in this gene are a cause of autosomal dominant centronuclear myopathy (ADCNM). [provided by RefSeq, May 2010] (NCBI Entrez Gene Database, 4618)
Set type: gene perturbation
Association: gene-gene perturbation associations by differential expression of gene A following perturbation of gene B
Measurement: gene expression by RNA-seq

Increased expression (204):
EFCAB3, VSTM2A, TENT5C, POU2F3, VSTM1, XPNPEP2, SPRR2A, FGF23, SLC2A2, ERCC2, ASB5, ASCL5, SAXO5, LEF1, TGM6, S100G, MINAR2, LIME1, LRRC63, RBBP8NL, SMIM45, MUC20, COL11A2, UCK1, VSX1,
CFI, ZFP42, FAM53C, GDF9, NDRG1, MS4A4E, C1orf53, LURAP1L, GJA3, LAPTM5, NFE2L3, MAP3K7CL, TMPRSS11A, MYBPHL, ECT2, FGF21, FOLR1, TMEM26, OR10A2, CXorf65, ELSPBP1, SLC30A2, NUGGC, PBOV1, SLC39A4,
ADGB, MROH2B, APLN, SLC25A45, HORMAD1, ADGRE3, CELF6, PLIN1, TXNDC8, PRELP, ADRB2, MUC1, ZNF669, LCN12, PCDHB10, CFAP65, ELOA, ROPN1L, GPR33, ELOVL6, MOSPD2, FMO1, MLN, ATP5MC2, TRARG1,
CCDC187, ZC3H11C, LITAFD, REELD1, SERTM2, CLEC20A, CFAP276, STPG3, CIROP, TMPRSS5, ARMCX5-GPRASP2, FAM228A, IRF4, SPDYE9, C5orf52, RHOXF2, MTNR1B, FOXD1, LCMT1, ELAVL4, PANX2, SUB1, MSX2, TUBA4B, DYNAP,
PRG4, AASDHPPT, C1QL2, SH3TC1, C1orf162, NPIPB9, FABP9, SHOX, PSMD3, PBK, ERICH6B, OLFML3, ZNF627, TMEM204, SULT2A1, AKNAD1, CLEC4C, CST7, OR56A4, PRSS55, ANKRD62, GABRD, SLC40A1, PRF1, PCDHGB1,
NACA2, GAL3ST2, GALK1, CYS1, CGB7, ODF1, CYP2D6, MYLK2, SLC25A36, EFCAB12, KCNA1, GBX2, CNGB1, DRC7, TMEM255A, IDI2, PRTN3, C2CD4D, SHISA8, NLRP14, EPHA10, PRR35, ITGB5, RBM24, GDPD3,
CDH17, CFP, NUDT18, MEIG1, OR14A2, CDCP2, IL33, ANGPTL4, SLX1A, GLMP, SAP25, SLC34A2, HIGD1C, RTP3, NUDCD3, PELP1, COL15A1, NAA11, SLC28A3, TSHZ1, LARP4B, MLF1, GYS2, AGBL4, ATP6V0D2,
ZNF534, GCM2, OR56B1, RERGL, ADGRF1, APOL5, PAQR3, SCN3A, RHAG, FOXP3, DMRTC1, NDUFAF4, STARD5, DDX4, TRPM1, HELZ2, ATG4C, VPS29, RWDD2A, SNX24, REEP5, PSTK, RTCB, YIPF5, TMEM87B,
IDH3B, SSUH2, GTSF1, B9D2

Decreased expression (86):
- C10orf95 (chromosome 10 open reading frame 95)
- MYH3 (myosin heavy chain 3)
- LIPE (lipase E, hormone sensitive type)
- GRID2 (glutamate ionotropic receptor delta type subunit 2)
- LIMK2 (LIM domain kinase 2)
- PAK1 (p21 (RAC1) activated kinase 1)
- BCAS3 (BCAS3 microtubule associated cell migration factor)
- IRX3 (iroquois homeobox 3)
- ZSCAN22 (zinc finger and SCAN domain containing 22)
- ZNHIT6 (zinc finger HIT-type containing 6)
- C2orf80 (chromosome 2 open reading frame 80)
- NCMAP (non-compact myelin associated protein)
- CYP2U1 (cytochrome P450 family 2 subfamily U member 1)
- KCNIP2 (potassium voltage-gated channel interacting protein 2)
- RASSF2 (Ras association domain family member 2)
- CLCN1 (chloride voltage-gated channel 1)
- CSTF2 (cleavage stimulation factor subunit 2)
- AIFM2 (AIF family member 2, ferroptosis suppressor)
- ZNF468 (zinc finger protein 468)
- RHCE (Rh blood group CcEe antigens)
- KIAA1614 (KIAA1614)
- PPM1F (protein phosphatase, Mg2+/Mn2+ dependent 1F)
- RFWD3 (ring finger and WD repeat domain 3)
- TFEB (transcription factor EB)
- ICE1 (interactor of little elongation complex ELL subunit 1)
- LTAP1 (lipid transport auxiliary protein 1)
- TLE3 (TLE family member 3, transcriptional corepressor)
- ACOT9 (acyl-CoA thioesterase 9)
- DDX43 (DEAD-box helicase 43)
- ZNF583 (zinc finger protein 583)
- GOLGA7 (golgin A7)
- SAPCD2 (suppressor APC domain containing 2)
- EIF3CL (eukaryotic translation initiation factor 3 subunit C like)
- SVIL (supervillin)
- C6orf163 (chromosome 6 open reading frame 163)
- PSD (pleckstrin and Sec7 domain containing)
- GOLT1A (golgi transport 1A)
- AFF2 (ALF transcription elongation factor 2)
- PCF11 (PCF11 cleavage and polyadenylation factor subunit)
- ARL4A (ARF like GTPase 4A)
- OSGEPL1 (O-sialoglycoprotein endopeptidase like 1)
- PICK1 (protein interacting with PRKCA 1)
- PTCH1 (patched 1)
- SWSAP1 (SWIM-type zinc finger 7 associated protein 1)
- LMOD1 (leiomodin 1)
- SCARF2 (scavenger receptor class F member 2)
- QSER1 (glutamine and serine rich 1)
- SLC45A1 (solute carrier family 45 member 1)
- FAM227A (family with sequence similarity 227 member A)
- NSL1 (NSL1 component of MIS12 kinetochore complex)
- MIPEP (mitochondrial intermediate peptidase)
- AQR (aquarius intron-binding spliceosomal factor)
- DPP6 (dipeptidyl peptidase like 6)
- GPRASP1 (G protein-coupled receptor associated sorting protein 1)
- MIA (MIA SH3 domain containing)
- TVP23C (trans-golgi network vesicle protein 23 homolog C)
- MXRA5 (matrix remodeling associated 5)
- H4C12 (H4 clustered histone 12)
- S100B (S100 calcium binding protein B)
- MATCAP2 (microtubule associated tyrosine carboxypeptidase 2)
- TEX29 (testis expressed 29)
- ARHGAP40 (Rho GTPase activating protein 40)
- MROH5 (maestro heat like repeat family member 5 (gene/pseudogene))
- MYL10 (myosin light chain 10)
- ERVV-2 (endogenous retrovirus group V member 2, envelope)
- CHIT1 (chitinase 1)
- IGF1 (insulin like growth factor 1)
- TTC16 (tetratricopeptide repeat domain 16)
- SNAI2 (snail family transcriptional repressor 2)
- AIPL1 (AIP like 1 HSP90 co-chaperone)
- MYO1A (myosin IA)
- PIP4K2B (phosphatidylinositol-5-phosphate 4-kinase type 2 beta)
- GLRA2 (glycine receptor alpha 2)
- CLEC19A (C-type lectin domain containing 19A)
- ADAM29 (ADAM metallopeptidase domain 29)
- CX3CL1 (C-X3-C motif chemokine ligand 1)
- NR1I2 (nuclear receptor subfamily 1 group I member 2)
- IFIT2 (interferon induced protein with tetratricopeptide repeats 2)
- C2CD4B (C2 calcium dependent domain containing 4B)
- PIGZ (phosphatidylinositol glycan anchor biosynthesis class Z (Gwada blood group))
- MAMDC4 (MAM domain containing 4)
- NLRP7 (NLR family pyrin domain containing 7)
- WDR53 (WD repeat domain 53)
- FAM217B (family with sequence similarity 217 member B)
- STPG4 (sperm-tail PG-rich repeat containing 4)
- NSUN6 (NOP2/Sun RNA methyltransferase 6)
